Gene set: CRCGN015_MCF10A_48H:E18
Species: Homo sapiens
Database: Harmonizome dataset Carcinogenome Chemical Perturbation Carcinogenicity Signatures
Description: propyl gallate 11.16 um perturbation at 48 h in MCF10A (Carcinogenome)
Set type: small molecule perturbation
Association: gene-small molecule perturbation associations by differential expression of gene following small molecule perturbation
Measurement: gene expression by L1000 assay

Increased expression (6):
KDM5A SNX11 ZNF148 CHEK2 GSK3B RFX5

Decreased expression (7):
- S100A8 (S100 calcium binding protein A8)
- PRPF4 (pre-mRNA splicing tri-snRNP complex factor PRPF4)
- PLK2 (polo like kinase 2)
- REEP5 (receptor accessory protein 5)
- ANXA3 (annexin A3)
- NPDC1 (neural proliferation, differentiation and control 1)
- TBC1D31 (TBC1 domain family member 31)
